Organism: Homo sapiens
Source: Harmonizome dataset LINCS L1000 CMAP CRISPR Knockout Consensus Signatures
Set type: gene perturbation
Association: gene-gene associations by differential expression of gene A following perturbation of gene B
Measurement: gene expression by L1000 assay

Increased expression (250):
NUDT9, SPARCL1, FGF13, SPRED2, CPE, HMGCS1, TSPAN13, SSBP2, AQP1, CLU, SLC39A6, SFRP1, NR2F2, LTF, IGFBP5, MGP, TSPAN7, CAV1, MSMO1, TBC1D9, PAN2, FHL1, ENPP2, TNC, TMSB15A,
GLUL, TPBG, VWF, GPD1L, FIS1, TMT1A, SRSF1, SLC4A4, GALNT7, LMO3, OLFM1, ACKR1, ZBTB18, BEX1, CLIC2, GSTA1, CPB1, ADIRF, LGALS1, PBK, RAMP3, CDS1, CST3, NPY1R, SLC15A2,
CD320, CCL19, CA2, DNAJA3, REEP1, RAD23B, FGFR3, AGTR1, HHEX, CHN2, PRDX2, ARPP19, MAT2A, IDO1, CADPS2, MAP7, CYB5A, FRY, MYO5C, ANOS1, LDB2, CHN1, LRRC17, XPO7, CEACAM6,
CYBRD1, APOLD1, PCDH17, SEMA6A, PEX3, CDC20, ALDH1A2, TCF4, FABP4, RGS5, ID1, PARM1, GET1, TMEM100, TNFAIP6, PPP1R3C, RNASE1, UGT2B28, C7, TFPI, CCL21, ATP6V1C1, TNS1, SDC2, CNN3,
SPARC, RAPGEF5, AGR2, CEP15, CYP2B6, MEIS1, TCIM, CPVL, RPRD1A, MAOA, DEPTOR, CREBZF, PRC1, DHCR7, GATM, MAGI2, GSTA4, SLC16A1, SC5D, CCNG2, PDK4, NOVA1, DPT, CTSK, ERG,
PLPP1, PRIM1, RUFY3, NEMP1, FGL2, NDNF, NLGN4X, ADGRL4, TFF3, DAZAP2, FAM13A, PLEKHF2, THAP9-AS1, PDE2A, GNA11, FKBP1B, COPS7A, KAZN, DLG1, COMMD10, BCAP29, PTPRN2, SPTSSA, CD302, FAM107A,
CD36, FABP7, LRIG1, MAD2L1, HSPB8, SMC2, DCLK1, ASPH, HAT1, PDAP1, PPARG, CAV2, HMGB1, EXPH5, APLP2, PBX1, UAP1, CXCL12, ERLIN2, MED28, RNF146, ITPR1, PCSK5, NTRK2, COL15A1,
AQP4, DPY19L4, MPZL2, CKS1B, DUSP5, NUSAP1, CDH5, SKP2, CYP4B1, PSMA3, ATG5, B3GALNT1, GAREM1, DES, ADGRF5, GGH, CXCL9, HEY1, ACADL, ETS2, GPC3, PLVAP, MSMB, ACAT1, GRIA2,
GANAB, MOB4, PON2, CLDND1, DIXDC1, PGCKA1, MRPL42, IGFBP2, SFTPC, GNAI1, GLUD2, FOXA1, CHRDL1, FXYD6, GUCY1A1, H2AX, HMGB2, SCGB1A1, RAB38, TFDP1, CP, PCP4, FGFR1, MED21, PTGS2,
NEK2, GTF2I, CANX, IMPA2, CXCL10, GUCY1B1, KRT18, FZD6, APOD, EDNRB, NR3C2, ANKRD49, SEPHS1, HMGCS2, YAP1, CCNA2, TTN, ELP5, CCNE2, GPM6B, SERPINE2, KCNK3, ARHGAP29, STOM, SUB1

Decreased expression (248):
TXLNA, LCN2, CHAC1, DSP, VNN1, NVL, PDZK1IP1, SLC5A6, THBS2, BPHL, AMIGO2, CLTB, IGFBP1, KRT14, CXCL8, MVP, POU2AF1, S100A7, THBS1, ALDH3B1, MYO6, MMP7, COL9A2, PRKCA, MYRF,
KLK10, SPATA20, STAT3, HSPA1A, ADM, ELF3, CA12, CEMIP, JAG1, DNAJB2, VTCN1, METRN, SERPINB2, RIPK4, DEGS1, AHNAK2, SCGB2A1, MXRA5, PDGFRA, JUNB, INAVA, TUBB2A, SLC12A8, MARCKSL1, WDR7,
AMDHD2, OSBPL3, TCN1, KRT15, SULF1, HSPA2, EPS8L2, FAIM, CTSD, ACTN1, SOX9, POLR2D, FXYD5, HAMP, RUNX1, SDC1, TSPO, ATP6V0E1, IFI6, MX2, ANKRD11, PIEZO1, DEFB1, PERP, CCN2,
CST1, ECM1, KRT16, INHBA, LAMB3, CAMK2N1, PLAAT3, KRT23, ENAH, SIK1, RPS27L, NELL2, ASS1, POLDIP2, MBL2, FTH1, PIM1, LIF, F5, GABRP, LRRC8D, TNFSF4, TNFRSF12A, CKAP4, LUM,
SOX10, PTGES, SCGB2A2, JCHAIN, ZMAT3, YARS1, NOTCH1, MUC13, LHFPL2, GPX4, ZC3H12A, PLAUR, LRRC15, TNIP1, CYBA, LYPD1, CSRP1, HS2ST1, WASHC4, OPTN, TUBB2B, CTSA, NEDD9, DIPK1A, TRAPPC6A,
PAEP, ANXA9, NPAS2, KLK11, TESC, RGS4, HAL, ARSL, MFAP3L, PITX3, ZIC1, ATP6V0E2, ZFP36, MZB1, CLEC2B, KLK6, SERPINB1, SQSTM1, HAS2, TNFRSF17, FHOD3, CDA, CHI3L1, RNASET2, ABCC3,
SEMA3B, SPINK1, DCN, RRBP1, FAM50A, CXCL5, IKBKE, CEBPB, SMAD3, RCAN3, MMP11, IL1RN, GBP2, COL7A1, PLIN3, TPP1, PYCARD, YPEL5, SLC67A1, PPP1R13L, FST, SNAI2, HTRA1, CALML5, KLK5,
NAV2, HSPB1, SLC2A6, PTK2B, ACAN, JMJD6, COL10A1, EVI5, HLA-DQA1, PRG2, GIPC1, CHD7, BIK, DUOX2, FGB, KPNA6, BGN, PLXNA1, F12, ARHGEF28, ODAM, SRGN, AKIRIN1, CSK, NCOA3,
JUP, BCL3, CXCL1, ENC1, MYH7B, GALNT1, HGD, FXYD2, ZGPAT, PPFIBP2, WWC1, MGAT4B, VGLL4, NID2, HMOX1, MICAL1, ASPN, SMPD1, EDN1, CDH17, TNFSF9, PKD1P1, SLC18A1, ZNF544, MBOAT7,
DDAH1, EHD1, GADD45A, PARP12, CCND3, AMOTL2, CEL, RELA, PMM2, RHBDF1, PMEPA1, MYOF, IPO13, EVI2A, TBCB, TLR4, CRISP3, CD4, ATF3, SHB, CX3CR1, SERPINB5, GATA6

Gene set: CCDC7
coiled-coil domain containing 7.  (NCBI Entrez Gene Database, 79741)
Link: https://ncbi.nlm.nih.gov/gene/79741
